BB-82-TP51_0.1uM
Homo sapiens, Harmonizome dataset NIBR DRUG-seq U2OS MoA Box Gene Expression Profiles

Dose=0.1uM, Tegobuvir (Novartis, 23649154)

Link: https://pubchem.ncbi.nlm.nih.gov/compound/23649154
Set type: drug perturbation
Association: gene-drug perturbation associations by differential expression of gene following drug perturbation
Measurement: gene expression by RNA-seq

Increased expression (72):
RPS27, MYL12B, ROMO1, RPS15, UBC, NDUFA9, RPL35A, UQCR11, RPL37A, MLF2, RPL38, FAU, MT1E, PSMB6, HSPA8, RPS14, HDGF, GAPDH, RPS29, BLVRB, UQCC3, TAGLN, PTGES2, NDUFA13, GSTP1,
RPL18, RPS3, S100A6, NDUFC2, UBB, NDUFB10, CCNB1, UQCR10, SNRPB, RPS27L, TNNI3, PRDX5, TMEM9, COX8A, NDUFA11, COX6B1, MVP, SNRPD2, SSR4, VPS28, TAGLN2, RPL39, POLR2C, COMMD4, RPL18A,
TBCB, MICALL1, PYCR1, EIF6, RPS19, YDJC, BOP1, HSP90AB1, SIGMAR1, TIMM17B, DTYMK, NF2, RPLP2, HNRNPC, MTLN, CREB3L4, OLFML3, FES, CCT8, CCNI, MCM4, MRPL13

Decreased expression (34):
MYL6, RPL11, NFKBIA, DHRS2, MAGED1, MCM3, RXYLT1, VAPA, RRM2, PKM, MRGBP, HNRNPD, SCPEP1, RPL10A, RNF34, ANLN, PPM1G, PMEPA1, LRRC37B, ACTG1, GID8, ARF6, FHL2, TPT1, TXNDC5,
DDB2, FSTL1, RPS4X, RAB5IF, EIF1, HNRNPAB, ATP6V0C, HNRNPA2B1, ZNF740
